# CPC003 HA1E 24H-bongkrekic acid-10.0

Organism: Homo sapiens
Source: Enrichr library LINCS L1000 Chem Pert
Set type: genes differentially expressed after treatment with a drug or compound
Resource: https://clue.io/

Up-regulated or higher (56):
KATNA1, TAPBPL, PCBD1, NFKBIB, TBC1D1, ARID4B, VCL, FSD1, IER3, ITGA2B, WASHC3, CXCR4, EIF5A, ITGB1BP1, ALDH9A1, ZNF83, IPO9, IL6ST, FPGS, ALDOA, CAST, CLEC1B, PODNL1, ZNF821, PDE4DIP,
TAFAZZIN, ATP1B1, UBR7, HBB, IMPG1, PRPF18, PRR14, CERK, NTRK2, FASTKD5, CAD, AP1S1, PRPF4, CTNNAL1, IGF1R, IFT122, RBKS, XPNPEP1, DEFB1, PPP1R14B, PATJ, TIMP3, EPHX2, MLEC, ABI2,
ARHGAP33, GATA1, CPD, RELB, SYNRG, DNMT1

Down-regulated or lower (36):
ABHD5, ADCY2, AKAP1, APOC4, ARHGAP25, ASGR2, ATG3, ATXN7L1, B9D2, BCAT1, BMP15, C11orf71, C6orf62, CACNB1, CCDC33, CCDC40, CCDC59, CCL18, CD7, CEP135, CIB2, CPNE3, CPS1, CPS1-IT1, CYP2A7,
DCP1A, DEPDC1, DR1, GTF2E2, NALF2, NFKBIE, NPAS2, PPP2R3C, PRCP, TSPAN3, WDR26
